AA-10-BH32_1uM
Homo sapiens, Harmonizome dataset NIBR DRUG-seq U2OS MoA Box Gene Expression Profiles

Dose=1uM, (2S)-N-[(1S)-2-[(3aR,7aS)-7-oxo-6-(2-phenylethyl)-2,3,3a,4,5,7a-hexahydropyrrolo[2,3-c]pyridin-1-yl]-1-cyclohexyl-2-oxoethyl]-2-(methylamino)propanamide, Inhibitor of Apoptosis Proteins (IAP) Inhibitors;Apoptosis Inducers targeting XIAP (Novartis, 59788086)

Link: https://pubchem.ncbi.nlm.nih.gov/compound/59788086
Set type: drug perturbation
Association: gene-drug perturbation associations by differential expression of gene following drug perturbation
Measurement: gene expression by RNA-seq

Increased expression (7):
- PPIF (peptidylprolyl isomerase F)
- RPS2 (ribosomal protein S2)
- MT2A (metallothionein 2A)
- TRAF1 (TNF receptor associated factor 1)
- SAA2 (serum amyloid A2)
- DRAP1 (DR1 associated protein 1)
- NFKBIE (NFKB inhibitor epsilon)

Decreased expression (7):
TMSB4X, MAGED1, CXCL14, CRYAB, LAMTOR4, TPM1, ROMO1
